# CC-05-MK46_1uM

Organism: Homo sapiens
Source: Harmonizome dataset NIBR DRUG-seq U2OS MoA Box Gene Expression Profiles
Set type: drug perturbation
Association: gene-drug perturbation associations by differential expression of gene following drug perturbation
Measurement: gene expression by RNA-seq

Dose=1uM, (RS)-4-Carboxy-3-hydroxyphenylglycine (Novartis, 1297)

Increased expression (7):
- FKBP1A (FKBP prolyl isomerase 1A)
- GPX4 (glutathione peroxidase 4)
- VIM (vimentin)
- ANAPC11 (anaphase promoting complex subunit 11)
- RPL27A (ribosomal protein L27a)
- RPL37 (ribosomal protein L37)
- LGALS3BP (galectin 3 binding protein)

Link: https://pubchem.ncbi.nlm.nih.gov/compound/1297
